Organism: Homo sapiens
Source: KnockTF
Method: differential expression after knockdown or knockout of a transcription factor or cofactor; direction is not given

Most changed genes, in the source's order (500):
PSMB8 HCP5 IFI27 IFI44L IFIT3 IFIT1 OAS2 CMPK2 RSAD2 XAF1 SAMD9 TRIM22 APOL3 IFNB1 DDX60 BST2 MX1 IFIT2 IFI44 OAS1 GBP1 SGCZ UBE2L6 GAS2 IL12B
PSMB9 NUDT9P1 PLEKHA4 GLYATL1 IFI6 TCEAL7 GIMAP2 OASL ZFP37 ABCC2 DDX60L FOXL2 POU1F1 ZNF674 TAS2R5 PARP9 MEOX2 APOL1 ZIM3 LGALS3BP SERPINB2 AFAP1L2 GBP3 MX2 IFIH1
BATF2 IFITM1 NAP1L3 HERC6 PCSK1 CFAP206 TASL IFI35 SHFL ERMN CXCL17 WFDC11 PARP12 ATXN3L FLG ZNF497 LGALS9 SCN3A LRRC2 ZDHHC11 ENPP6 ATP6V0A4 TAS2R13 MAOB RARRES2
CXCL2 NELL2 ZNF876P CECR7 HLA-B SAG PF4V1 BTN3A3 CCDC102B CFAP276 ARMC3 TRIM58 KRTAP19-1 GCM2 USP18 ANGPTL4 TAP1 SLC27A6 PARP14 SLC13A5 CCDC42 OAS3 PLCD4 DEFB108B ZDHHC15
ATP1B4 TRIM40 FAM170B CYP4F8 RIT2 TXK GRK7 IGDCC4 GABRA3 RNF182 MAS1L WFDC1 TTC16 WWC2 SERPINA10 CCR8 PLPPR4 NDP LOC285627 DNAH8 RTP4 GAS8-AS1 GABARAPL3 CCL5 TAP2
PCDHA2 DNAJB7 MYO1H RASSF9 FAM162B AOC3 ABCC6P1 PPFIA4 THEMIS LDHAL6A CELA3B LINC01590 RPTN VIM LYL1 TMC8 C1S FIBCD1 FNDC7 SRGAP2 TEX56P GZMM CHGB SLCO6A1 SOX18
SLC47A1 INHBA ACOX2 GPR171 CDA MRGPRX4 SLITRK6 SLC19A4P IL32 ZBED2 PRAME IMPG1 MTNR1A SPINK7 LOC647323 MKX DNM1P35 RIGI DTX3L MGP ANO3 ZNF883 FBXO17 ALOXE3 CXCL11
CCL22 GPR22 HTN3 ADAMTS19 KRT6A HLA-C SLC45A1 C22orf23 FCRL3 A1BG ROBO3 F2RL1 PTPN20 DCDC2B HOXD12 ELAPOR1 OGN KMO KL CLEC4G PARP10 IL18R1 TRIM47 SDHAF3 NPVF
ADAM2 DLGAP3 PKDREJ TAS2R8 MMP7 CIMAP1C PNPLA1 STK31 UMODL1 GNMT LOC285419 ARL14 ZNF80 DUSP26 DYSF LY96 ZSWIM2 DUSP21 SP110 RGS7 HLA-G TAS2R7 ANXA6 KLRF1 TSPAN8
HSPB8 TMEM266 PMP22 ATP8B5P RCSD1 SP8 PRAMEF10 IRF9 SAMHD1 DRD1 GPR55 ISG15 SPATA12 AMBN EXD1 LRRC37BP1 SLC10A4 BRDT SPACA1 TMPRSS11E IL26 CYP46A1 VAT1L ARHGEF17 BCAR4
HYAL1 CDH13 POU5F2 RASL10A IFITM3 HERC5 LINC01565 MYOT RANBP3L TTPA MAGEA12 MIR205 HBQ1 LRRC34 CPB2 PROX2 S100A7 CHRNA1 NPBWR1 KRT38 DEFB123 ISG20 PLSCR1 SLC17A6 IRX1
CAPN11 CSNK1A1P1 ZNF662 TMC2 PDE6C FSD1 PSG7 IGSF1 SHANK1 KCNN4 OGDHL PAMR1 SNAI1 ZNF441 VSTM1 GABRR3 PPY2P SLC6A12 GALP TRIM21 CLDN10 NFE2 C12orf56 IQCF3 CALML5
MIR146A SYP MIOX PRAM1 BTF3P11 MEGF6 UGT2B15 SPACDR SLC1A1 MAGEL2 KRT27 TMEM88 SMCR5 KRTAP4-11 CYP4F12 HLA-J DMRT3 RASL12 LOC284788 CRYAA EMX1 HES6 IFIT5 FLT3 MPZ
YJEFN3 CTSE NT5M MAP3K14 LRRIQ1 WNT10B RASGRP1 CTNNA2 MRC1 TFF3 IL2RA PHACTR3 IL2RB RCVRN FGF9 NMI CAPN14 KCNJ11 TRIM14 MB CCDC140 DEFB125 MGAM OCLM CELP
CYP2W1 CLEC1B CXCL1 KCNJ4 CPNE4 CD1C SPATA31G1 CLEC5A MAGEC1 SPRR2B LRRC39 KLHDC7B SLC7A9 KRT73 PSORS1C3 SLC4A9 CLEC2B CR1L FSTL5 NPR1 MAGEA4 HDX LIPI KCNJ8 RGS22
CCDC110 KCNK2 SCN4A CD300LF C22orf15 MLKL LY6G6E TSSK4 INSM2 CYBRD1 TRIM54 FAM184B CACNG7 NR1H4 LOC145837 IFNA8 SLC26A10P CYP2A7 CASP12 TMC1 TNFRSF1B KRTAP9-4 UBQLN3 FSCB S1PR1
ESX1 ARID3B RAB40A TAS2R50 TULP1 OR5K1 KRT6B KRTAP13-1 SRRM5 NYX SLC9A9 AIM2 IL15 WFDC10A RBFOX3 MYB LY75 ZNF549 PDE1A FAM99B DDX25 LOC100288123 KLK1 KIF5C STAT1
ZNFX1 DNASE2B MMP21 NKX6-1 SLCO1B1 PI3 FAM167A-AS1 BTN3A2 SOX8 CACNG2 SAA3P TNFSF10 WNT1 KHDC1L EGFLAM CORIN PHGR1 PALM3 HLA-A NPY OGFRL1 FABP2 MMP8 SECTM1 ACMSD
ABRA FOXG1 DAAM2 LTB4R2 NKX2-3 TRIM55 OR8D2 TECRL ZNF214 QRICH2 UCN LAMP3 LRCH2 CWH43 KRTAP4-12 HLA-F REG1A ZNF157 RNF122 AXL CSTA F9 C1QA SPATA46 PNPT1
PPBP POU2AF2 SLC47A2 PLGLB2 APOL6 MMP26 TBR1 DOCK3 CLSTN2 SRPK3 CFAP96 CDH18 LRG1 TMEM26 CDR1 ABCC3 GARIN3 TMCO2 COL24A1 TERB1 GALNT14 IQCF2 LOC441601 PTPRM RAB9BP1

Perturbed factor: TFAP2C (DataSet_03_274)
